Organism: Homo sapiens
Source: Enrichr library LINCS L1000 Chem Pert
Set type: genes differentially expressed after treatment with a drug or compound
Resource: https://clue.io/

Up-regulated or higher (114):
ADAMTS8, ARHGAP11A, FBXO7, DBP, PIGF, IDUA, CCDC86, ATP2B3, NPHS1, KIF22, MELK, MAPK1IP1L, FSD1, CXCR4, RPL18, YME1L1, ELOVL6, TM2D3, JMJD7, PGAM1, CALU, HSPH1, ATP6V0A1, DKFZP434A062, DPYSL4,
LEPR, HDC, BRD3OS, EI24, SULT1E1, PPP1R14B, TGM1, ARFGAP1, CHAC1, RPS6KB1, AURKA, RREB1, PRPF18, NCR1, MEAK7, CD36, KIF5B, RAB11B, TIMP3, CLCNKB, STMN1, MYCBP2, LHCGR, RELB, ITGA4,
CLEC1B, TJAP1, SHTN1, ALDOA, COPS8, IFI44L, MLEC, MTHFD2, MARS1, PIH1D1, WASHC3, CCKBR, DCAF11, TAFAZZIN, POLR2I, INTS9, GJB3, LIMCH1, ANKRA2, FGA, GAPDH, SERPINA6, CRBN, ZNF355P, ASPN,
KIF17, BABAM2, PRDX3, CCND2, ALDH9A1, ITGA2B, HUS1, JAG2, MRM1, CAT, KLHL9, TM4SF1, MAPRE3, GABPB1, NPRL3, PPP2R5D, LIN7A, ABCA5, PTPRC, GALR2, HEXA, CERK, AGER, CCHCR1, REEP4,
NRG1, ITGA2, ITGB1BP1, RPA1, IGHM, XPNPEP2, HUNK, CYLD, LOC100508797, GRIN1, NPEPL1, ATP1B1, IFT122, CCKAR

Down-regulated or lower (33):
- ARHGEF16 (Rho guanine nucleotide exchange factor 16)
- PPP1R17 (protein phosphatase 1 regulatory subunit 17)
- AP3D1 (adaptor related protein complex 3 subunit delta 1)
- GAPDH (glyceraldehyde-3-phosphate dehydrogenase)
- CACNB1 (calcium voltage-gated channel auxiliary subunit beta 1)
- ITGB5 (integrin subunit beta 5)
- HFE (homeostatic iron regulator)
- ACSBG1 (acyl-CoA synthetase bubblegum family member 1)
- FBLN2 (fibulin 2)
- HESX1 (HESX homeobox 1)
- BID (BH3 interacting domain death agonist)
- CIB2 (calcium and integrin binding family member 2)
- CTTN (cortactin)
- ITGB6 (integrin subunit beta 6)
- BUB1 (BUB1 mitotic checkpoint serine/threonine kinase)
- EIF4EBP1 (eukaryotic translation initiation factor 4E binding protein 1)
- LYRM1 (LYR motif containing 1)
- HEATR1 (HEAT repeat containing 1)
- CYP17A1 (cytochrome P450 family 17 subfamily A member 1)
- AGXT (alanine--glyoxylate aminotransferase)
- BLNK (B cell linker)
- NRSN2 (neurensin 2)
- CREBZF (CREB/ATF bZIP transcription factor)
- TFDP1 (transcription factor Dp-1)
- CD164 (CD164 molecule)
- ATG3 (autophagy related 3)
- CIZ1 (CDKN1A interacting zinc finger protein 1)
- CHPF2 (chondroitin polymerizing factor 2)
- WDR26 (WD repeat domain 26)
- PTPRF (protein tyrosine phosphatase receptor type F)
- LDB3 (LIM domain binding 3)
- BLOC1S1 (biogenesis of lysosomal organelles complex 1 subunit 1)
- AMACR (alpha-methylacyl-CoA racemase)

Gene list: CPC004 HCC515 6H-forskolin-10.0
